Set: BRD-A09495397_-666_A375_6.0_h_10.0_um
Species: Homo sapiens
Database: Harmonizome dataset LINCS L1000 CMAP Signatures of Differentially Expressed Genes for Small Molecules
Set type: small molecule perturbation
Association: gene-small molecule associations by differential expression of gene following small molecule perturbation
Measurement: gene expression by L1000 assay

Increased expression (15):
1060P11.3, ADGRF5, CAST, CD9, CHST15, DHRS3, EPAS1, FILIP1L, GNA15, HMGCS2, MAOA, MMP9, NT5E, PON3, SNX13

Decreased expression (11):
- NEFL (neurofilament light chain)
- ANXA3 (annexin A3)
- FOLR1 (folate receptor alpha)
- HSPB8 (heat shock protein family B (small) member 8)
- ZIC1 (Zic family zinc finger 1)
- PEBP1 (phosphatidylethanolamine binding protein 1)
- EIF5A (eukaryotic translation initiation factor 5A)
- CRYAB (crystallin alpha B)
- PTN (pleiotrophin)
- CXCL8 (C-X-C motif chemokine ligand 8)
- MATN2 (matrilin 2)
